Organism: Homo sapiens
Source: Harmonizome dataset LINCS L1000 CMAP CRISPR Knockout Consensus Signatures
Set type: gene perturbation
Association: gene-gene associations by differential expression of gene A following perturbation of gene B
Measurement: gene expression by L1000 assay

Increased expression (250):
SPRED2, SRC, CRABP2, COG7, TNFAIP3, AKAP12, DHRS2, SPRR3, GABRP, IER3, KRT13, RRS1, HSPB1, EIF5A, XIC, GYPC, PEG3, EDN3, HOMER1, RGS13, TNNT1, RAB11FIP1, ABCG2, CRABP1, POLR2I,
DHRS3, KCNJ16, PSCA, ZMAT3, RFC2, CRYAB, PTHLH, F3, TPM2, CHGB, DLST, LINC00623, IFI16, TPM4, EMX2, ISG20, INAVA, CDH2, MAFF, GALNT14, LGALS3BP, AK4, KYNU, CYP4B1, KLF9,
PPP1R16B, CTSZ, GTPBP8, TCEAL2, FAM107A, CRK, ATP2B1, MAL, MSMB, ZNF91, P2RX5, CD74, SINHCAF, PHLDA1, TNIP1, PPP1R15A, STAT6, PLAUR, FHL1, EEF1A2, DEPTOR, MVP, FXYD5, CA11, CCL20,
RSL1D1, MT1X, CDKN1A, AP1S1, PDE8B, FABP7, IKBKE, TFF1, ARHGEF3, APH1A, GNA13, ERBB4, IRX5, TGFA, YIPF5, PNMA8A, NIBAN1, NES, TAGLN2, PABPC4, ADGRE1, TIMM22, POLDIP2, BAMBI, CALB1,
SMARCD2, COPS7A, NPTX2, ZNF394, WIF1, NRCAM, NFKBIA, KRT14, TNNC1, OGFOD1, BAX, CD40, AKIRIN1, CLCA4, SERPINA3, ATG101, NQO1, TNFSF10, CD1E, BEX1, GLIPR1, NDRG2, SNAPC1, BST2, GINS4,
NIP7, MUC5AC, CA2, LYN, PCSK1N, CTSS, ETHE1, CD1B, SNAP25, LSP1, EPAS1, SPTBN1, KRT7, EIF5, CTTN, ORC1, RBMS1, MT1M, PFKFB3, SP100, PLP1, HIGD2A, IL1A, MED6, REL,
OLFM1, STATH, TRAF3IP2, ITPR1, RBM34, BIK, FOSL2, C3orf52, LHFPL2, HIP1, FADD, MMP7, MGLL, ATF3, CYBA, MT1F, FKBP5, KLF6, PRMT1, ZYX, HSPD1, GSN, RAP1B, SERPINB2, NOP16,
RAB15, SEZ6L2, ITM2C, LITAF, GPR183, ATP6V1H, DYRK4, TSC22D1, KPNA4, FBXO11, TMEM243, TSPAN31, NLRP2, HSPB8, BMP7, SLCO2A1, EIF2S3, AKR1B10, KRT81, RPP14, ALDH3B2, WWC1, GUCY2C, CLDN18, AFTPH,
ADH1B, MT1HL1, DPP8, DENND1B, KRT5, NPM1, RNF125, RGS10, SGK1, DHRS7B, AIM2, BUD23, CNOT2, SHFL, PITX1, COPA, TFPI, TGFBR2, DNAJB1, TFPI2, EEIG1, CNN1, L1CAM, ADGRL2, DZIP1,
NCAM1, PLIN3, USP14, DYRK3, LMOD1, ZHX2, EPB41L1, CDC42, MDK, AOX1, SFRP1, CADM1, AZIN1, PIK3C3, FGF2, MT1E, CUX1, PNMA2, FOXE1, SKA1, GPNMB, SLC17A5, TSPYL5, CXCL12, SLC67A1

Decreased expression (249):
HMGB3, PRDX2, IMPA2, DEGS1, FSTL1, HOPX, MAF, PPL, RAPSN, GJA1, CHAC1, FCGR3B, TMSB15A, ELOVL5, BMI1, PLS3, CXCL14, TFF3, TJP2, CDH1, GSTA4, LRIG1, SERPINA1, GREM1, TSPAN8,
PPP3CA, CDC20, GNG10, LEF1, DNAJA3, MTARC1, FASN, CBX1, PLXNC1, DSP, KRT1, DDAH1, ADO, TOX3, CTSK, WWC3, PTCH1, NID2, ADGRF5, LGR5, SH3BP4, PCK1, LGR4, PLS1, RCAN2,
SKP2, CTSV, PSMD10, LUM, PDZRN3, COLEC12, SPTSSA, CEACAM6, CCL2, ENPP4, JCHAIN, ZBTB18, PLCB3, SERPINI1, GOLM1, ODC1, KDM5D, AKR7A2, THAP12, RIN2, FRZB, H2AX, MNDA, CHKB, ACACA,
FAM111A, NHS, RALB, PMEL, NBPF10, MAP7, IGFBP5, PDGFRA, PRC1, EGR3, RXRA, NVL, FZD5, BGN, GULP1, SEPTIN10, STEAP1, ECI2, DIP2C, CSTF2T, SERPINE2, MYO1D, NOTCH2NLA, CLEC7A, S100A9,
PLBD1, RPS4Y1, SPON2, SCD, SYNE3, SNX7, SC5D, PNN, P4HTM, CFTR, ANGPTL2, GSE1, JPT2, PGD, CCNL2, WLS, PRDX4, SFN, REEP1, DSG1, GGCT, BPHL, MPP1, HLTF, PLAAT3,
TPSAB1, NMU, NCAPD3, FGL2, PRKCZ, ADGRA3, SHTN1, CKS2, ID2, VCAM1, TARDBP, GAS1, AKR1C1, DEK, HSDL2, CCL4, RTL8C, CD99, TSPAN12, RDH11, NOTCH2, ZBTB20, IL11RA, PYGL, FOLH1B,
ZWINT, CCL8, BNIP3, NPY, HAL, PAN2, S100A12, CBR4, MXRA8, SUN1, AMACR, SERINC5, EPB41L4B, PSD3, RAMP1, SEMA4D, MMP11, NEAT1, PDGFC, CEACAM5, EXPH5, SGMS1, MST1, PILRB, EDRF1,
SHROOM2, CXCL9, RRAGA, MAGED1, C2, GSTT2, PER3, ENO1, FGFR1, ALDH2, GZMA, GPSM2, DSC1, SOX9, NINJ2, LORICRIN, COL1A2, CRY1, PRRC2A, PRSS3, SLC37A4, TM7SF2, COL5A2, ARG1, GOLIM4,
SMCO4, CRYL1, RUFY3, CDCA4, ECM2, SKIC2, FBLN1, FBLN2, KANK2, CCDC92, P2RY13, COBLL1, S100A8, HNRNPR, PFKL, LSM5, SIDT2, MORC4, EFNB2, RPL10, ACAD8, DCT, FST, TBC1D12, DYSF,
RACGAP1, EPCAM, CXADR, SERPINB6, CDK5RAP3, HNRNPH2, NCKAP1, COL3A1, PMS1, ZBTB5, GLO1, PERP, INHBB, CHN2, FADS1, COMMD3, BACE1, CD209, NAV2, LPAR1, IRS1, GNG12, SPINK5, CAV1

Gene list: DNAJB9
DnaJ (Hsp40) homolog, subfamily B, member 9. This gene is a member of the J protein family. J proteins function in many cellular processes by regulating the ATPase activity of 70 kDa heat shock proteins. This gene is a member of the type 2 subgroup of DnaJ proteins. The encoded protein is localized to the endoplasmic reticulum. This protein is induced by endoplasmic reticulum stress and plays a role in protecting stressed cells from apoptosis. [provided by RefSeq, Dec 2010] (NCBI Entrez Gene Database, 4189)
Link: https://ncbi.nlm.nih.gov/gene/4189
